Organism: Homo sapiens
Source: Enrichr library LINCS L1000 Chem Pert Consensus Sigs
Set type: genes differentially expressed after treatment with a drug or compound
Resource: https://maayanlab.cloud/sigcom-lincs/#/Download

Up-regulated or higher (246):
GOT1 CTSG CAV1 DLC1 GALNT10 AKR1C2 CFB SFRP1 KMO ACOX2 AZIN1 KRT23 SHB GAS2 RGS3 DLG1 NAB1 HSPA4L DNASE1L3 LHFPL6 ABCB1 MYB TNFAIP8 POLE2 SERPINB3
TOP2A SPAG1 LCN2 TMEM176A MYO5C POU4F1 DNAJA3 RCAN1 NEFM RBKS OVGP1 CTSH THSD7A CCL20 SREBF1 S100A7 PRG2 SMAD1 MS4A3 TFRC PIK3R1 CLCA2 LBP TMEM45A MTUS1
GNA11 MCM2 CCP110 MTA1 CASD1 CALML3 ARID1A SERPINE2 AZU1 CD34 TGFA OLFML2A KRT14 CCL19 PAX5 GEM SAXO6 FAIM2 DEFB1 VEGFA KRT16 GPM6B PPP1R3C BGN CLDN1
RARRES1 IRF6 EML3 IGLL1 SPRY4 UBE2C PTPN3 POU2AF1 LEF1 CHRNA3 FBN2 SERPINA3 ABL1 IL7 MGP FGF1 AKR1C3 UBL3 COL21A1 BANF1 PCOLCE SNCAIP S100A9 CD38 PPIF
IL6 PLK2 NQO1 ACAP1 SERPINB2 ALDH1A1 PLCL1 RAB40B CIAO3 CHMP4A CHI3L1 MICAL3 ST6GAL1 SNTB1 PLAC8 VWA8 CXCL12 CXCL13 CDH19 KMT5B CEMIP TAF2 VCAM1 TOR3A CA12
KRT5 EPHX1 MATN2 TNC ADGRG2 IRF8 SEMA3C MOXD1 CCNB2 OPN3 SERPINB9 SOD3 ABCA2 PUF60 CLEC11A MLH1 PRPH CHI3L2 EYA1 COL2A1 SPRED2 ALDH2 REEP1 ADGRL2 BLNK
CCL2 RELN LTBP3 EXT1 CITED2 PCLAF CSGALNACT1 SHC1 MAGED1 POLR2K IPO13 KLK6 AGT TF BPIFA1 RHCG EMILIN1 LPAR1 AGO2 COL9A3 ABCC2 PILRB STAP1 OGDHL SNX13
CCL21 MICU2 DRC9 UGT8 PON3 AKR1B10 EPHX2 CCR7 DHCR24 IQCK CRNN TGFBI ELANE DMPK SOX9 RCAN2 TSPAN7 AKR1C1 AGRN SLC7A1 TDRD12 KRT6A CXCL1 TBC1D31 LHPP
ACADM MAN1A1 KRT15 KLK5 KRT6B PTGER3 SCRG1 SECISBP2L NPEPL1 EFHD1 NBEA MMP13 TPD52L1 SERPINB4 RELB UBQLN2 KAZN GATM LGALS2 RUVBL1 CXCL8 LGALS8 STEAP3 CD200 CA2
PRPF4 PRAME VSNL1 S100A14 CXCL6 ENPP2 CD164 COL6A3 USP6NL TSPYL5 GRAMD1C PLS3 FMOD STARD13 SORBS2 FAM171A1 MZB1 PFN2 RUVBL2 TBX2 MYC

Down-regulated or lower (247):
TFF1, KRT19, SLC6A8, RNASE1, UBE2B, ATP2B4, F2R, CXCL11, TMEM160, ENC1, GSTO1, FHL1, LEFTY1, VAMP5, PPBP, RBM34, ISG15, CXADR, XPNPEP1, CPB1, DAB2, MKNK2, U2AF1, CITED1, CTSS,
TMEM41B, RHOC, DKK3, PLXNC1, EPS8L1, CCK, MAFB, HMG20B, SLC39A8, LRRC37A3, DOCK4, PAK1, NUAK1, SPARC, PFKP, TPRKB, KLHDC2, AP2A2, COL4A6, TMEM158, YME1L1, NOTCH2, SSBP1, SARAF, COL10A1,
DNASE1L1, SLC25A24, IFIT1, FZD5, CGA, CXCL14, AREG, CXCL10, DAPK1, GMPR, ZNF665, IL10RB, AKT3, DHRS2, COL4A5, BTG2, LRRC17, RASSF2, PLEKHM1, SLC17A5, CREM, MOAP1, DEGS1, GNS, HS3ST1,
DSTYK, TEK, CCNG1, ADH5, EIF4E2, EIF3I, NPIPB3, IFT57, IFIT3, NQO2, VPS35, RPL36AL, PFKL, FBXL5, RPL36, CLEC7A, NDUFB2, WDR45, PODXL, BHLHE41, TYROBP, CALU, PDIA3, DPP4, CNIH4,
GBP2, PDLIM3, MTCH1, ATP8B1, RPS6KA2, CLDN3, RGS10, GRN, GAS1, IFI16, IFI30, RNF125, MBOAT7, SORD, ZNF44, GPNMB, ANPEP, RSAD2, DFFB, CD14, SLC2A10, DNASE2, CLEC2B, RETREG3, FBP1,
KRT8, ANXA3, OAS3, HIP1, SCGB2A2, TFF3, PRDX2, ADAM28, PRR11, ABCG1, HMGN4, CORO1C, BNIP3L, IFIT2, MS4A4A, OLFM1, GDF15, TAL1, HEXB, MMP19, SNRPG, CD9, TSPAN13, MMP7, RALGDS,
VPS26A, OLR1, DDIT4, TAP1, TATDN2, SHLD2, ADO, VSIG4, ACP5, CCL4, ANGPTL2, PCSK6, CD55, CRK, IGF2BP3, TMPRSS4, GGTLC1, THBS1, DENND4C, PRDX6, DIAPH2, GNAS, RAC1, PPA1, SFXN3,
ACLY, FCGR2A, PIP5K1B, TCIM, PEA15, OXTR, TLR4, NR2F1, REPS2, ALOX5, DPYSL3, CTSE, ZNF160, LDHA, GGT1, COQ8A, LGALS1, HOPX, FKBP5, C5AR1, UBE2E1, F2RL1, HPRT1, TPP1, GREB1,
KRT18, TNFSF10, PSAP, TUBB2A, ILK, STX8, IL10RA, IFI6, CAMK1, ANXA6, LY6E, ATP5MG, KCNJ16, BST2, ZNF652, CCL5, IDH1, CDIPT, CBS, PITPNA, YTHDF1, SKAP2, RAB6A, AMIGO2, COX17,
TRMT2B, STX3, RASIP1, NEU1, PLAT, C3AR1, FILIP1L, MXI1, ZNF721, NRGN, TRAPPC3, PPID, SLC39A6, MYH11, TM6SF1, ZNF611, UBE2G2, MICAL2, CNR1, TAGLN2, SYT1, CD163

Set: BG-1015
